CRCGN015_HEPG2_48H:G10
Homo sapiens, Harmonizome dataset Carcinogenome Chemical Perturbation Carcinogenicity Signatures

n-nitrosopyrrolidine 105.01 um perturbation at 48 h in HEPG2 (Carcinogenome)

Set type: small molecule perturbation
Association: gene-small molecule perturbation associations by differential expression of gene following small molecule perturbation
Measurement: gene expression by L1000 assay

Increased expression (4):
EPN2, PRKCH, PPARG, CD40

Decreased expression (4):
VDAC1 PROM1 PLS1 S100P
